# cyclophosphamide 2907 mouse GSE2254 sample 3627

Organism: Mus musculus
Source: Enrichr library Drug Perturbations from GEO
Set type: genes differentially expressed after treatment with a drug or compound
Resource: http://www.ncbi.nlm.nih.gov/geo/

Up-regulated or higher (384):
Shisa5, Hmgn1, Vcam1, Il18bp, Ifi27, Mcm4, Csf1, C1qa, Hspa5, Cd40, Atp6v1h, Irf7, Brox, Plekhb2, Pnp, Snu13, Atf4, Atp6v0c, Bud31, Lamp1, Rpl6, Il1b, Txnrd1, Uba5, Sft2d1,
Hadhb, Tuba1b, Hsp90ab1, A4galt, Samhd1, Irf1, Psmb7, Glipr2, Sec23ip, Flot1, Etnk1, C1ra, Jtb, Apoe, Ggta1, Gabarapl1, Sbds, Prkar1a, Irf9, Selenot, Plac8, Uba1, Sar1a, Ctsb, Erdr1x,
Stat3, Dnajc8, Slc3a2, Cdkn1a, Dynll1, Pdia6, Isg20, Chordc1, Isoc1, Psmb4, Tmem176b, Anxa2, Prdx1, Man2a1, Actb, Cops5, Polr2m, Tmod3, Hspd1, Rmdn3, Ssr2, Rps27l, Rbm8a, Ctps1, Saraf,
Cpxm1, Psmc2, Glrx3, Psma4, Psmb3, Arf1, Ctsl, Procr, Mpeg1, Anxa4, Ccnd2, Ero1a, Gcg, Eef2, Lcp1, Slfn2, Pabpc1, Psmb8, H2-K2, Spop, Susd6, Pno1, Marcks, Ccl2, Mela,
Hsbp1, Trp53inp2, Nup54, Arln, Pomp, Ppa1, Stx12, Ldha, Csde1, Plin2, Ly6c1, AU020206, Gps1, Zwint, Fth1, Cyba, Nfe2l2, Eno1b, H2-T22, Irgm1, Nfkb1, Nans, Rplp1, Hsph1, Gapdh,
Ppp3r1, Itm2b, Snx4, Larp1, Psmd1, LOC100043921, Ssr3, Rac1, Slc39a7, Cnn3, Brk1, Hif1a, Pgam1, Srsf2, Sh3bgrl3, Cd81, Mfge8, Eif3g, Rnf14, Usp18, Mcm5, Gatm, Gnai2, Ly6a, Tnfrsf18,
Anxa5, Socs1, Myl12a, App, Prss1l, Hsp90aa1, Cnbp, Ifi211, Snx10, Serpina3g, H3f3b, Serpina10, Psma7, Ddx39b, Gnai3, Rtn4, Scamp3, Bcap31, Rab5if, Anp32b, Tap2, Chgb, Ctnnb1, Ubd, Cd14,
Reg2, Rpl8, Rbm17, Socs3, Psmd5, LOC100504882, Ptpn1, Rab8a, Psma2, Ybx1, Abhd16a, Cbfb, Txn1, Fbl, Odc1, Ctsd, Lmbr1l, Capns1, Psap, Atp1b3, Gbp7, Eif3d, Mthfs, Ptp4a3, Cytip,
Dnajb13, Psmb10, Cxcl5, Grina, Psme2, Abce1, Dnaja1, Eef1a1, Tnfaip2, Trim28, Ins1, Samm50, Il4i1b, Tubb5, Clptm1l, Ndufv1, Sdhd, H2-T11-ps, Polr2g, Dap, Clu, Gm7367, Stx4a, Ccdc6, Ywhag,
Tsr1, Ap2m1, Atp6v0b, Mcm7, Pigk, Eef1d, Atp6v1b2, Psmb9, Resp18, H2-M2, Iigp1, Tmem165, Scarb2, Ctrb1, Cops6, Cndp2, Inpp5b, Pfdn2, Cxcl10, Pgk1, Ndufa9, Ly6e, Ftl1-ps2, Selenbp2, H2-K1,
Cxcl1, Bcl10, Gzmb, Surf4, Rnf19b, Tgtp1, Hspa1a, Npm1, Ifi204, Skic8, Ccl22, Adam28, Gar1, C4a, Gdi1, Nampt, Cxcl9, Hp, Tuba1a, Pkm, H2-Q7, Timp1, Hspa8, Cct4, Tpm4,
Lyz2, Vcp, Arl6ip5, Ccl5, Bgn, Psma5, Ifih1, Morf4l2, Gbp2, Tpi1, Actr3, Cstb, Saa3, Sec23b, Wars1, Naxe, Nucleolin, Ruvbl1, Rragc, Pum3, Blcap, Ostf1, Gspt1, Tap1, Trafd1,
Gsr, Tspo, Kcnj9, Asns, Srrm1, Sqstm1, Igtp, Clic4, Ifi35, Cct7, Mcm2, Npc2, Vmp1, Eif4a3, Prdx5, Gadd45g, Laptm4a, Slc38a4, Ifitm3, Rps2, Cdc123, Mfsd1, Ppia, Serpina3n, Surf2,
Gimap4, Marchf5, Serping1, Hspa1b, Alas1, Timm23, Twsg1, Tm9sf1, Etf1, Ccnd3, Prpf6, Birc3, C3, Ubb, Sec61a1, Dscaml1, Tuba1c, Eif3c, Il1rn, Gtf2b, Itm2c, Srpra, Gbp3, Ddb1, Krtcap2,
Mrpl27, Ssrp1, Nras, Irgm2, Eif2s1, Try10, Lrrc59, Ctss, Psma6, Atp6ap1, Dnaaf10, Rars1, Pcbp1, Serpinb9, Tmed2, C1qc, Litaf, Stat1, Ubc, Rpl19, Hnrnpm, Midn, Irf8, Ran, Eng,
Sod2, Hspa9, Lrpprc, Ifi47, Cflar, Eif3b, H2-D1, Actg1, Rpl7a

Down-regulated or lower (216):
Acaa2, Acly, Adh1, Ahnak, Akirin2, Amy1, Amy2a4, Amy2a5, Ap3s1, Apoa1, Apoa4, Arhgap45, Arpc2, Atp2a2, Atp5f1a, Atp5f1c, Atp5mk, Btg1, Calm1, Calml4, Ccr6, Cd164, Cd24a, Cd48, Cd52,
Cd53, Cd79b, Cdc20, Cel, Cela1, Cela2a, Chga, Ckb, Cks2, Clps, Cmbl, Col3a1, Cox6a1, Cox7c, Cpe, Cs, Cst3, Ctrl, Ctsh, Cuzd1, Cyp3a11, Ddc, Ddit4, Defa20, Dmbt1,
Dstn, Eif3m, Enpp2, Epn1, Ero1b, Fabp1, Fabp2, Fkbp1b, G6pc2, Ggh, Gm11353, Gm11847, Gm15772, Gm6570, Golph3, Gstm3, Gsto1, Gstp1, H2-Aa, H2-Ab1, H2-Q1, H2af-ps2, H2az1, H3f3a, Hadh,
Hba-a1, Hbb-b1, Hdac5, Hsp90b1, Iapp, Ift20, Igfbp3, Igha, Ighg1, Ighg2b, Ighm, Ighv1-54, Ighv1-74, Igkc, Igkv12-46, Igkv6-15, Igkv6-23, Iglc2, Immp1l, Ins2, Jchain, Klk1, Klk1b1, Klk1b22, Klk1b5,
Klk1b9, Krt20, Krtap5-1, Lgals4, LOC381765, Lrrc58, Macf1, Mef2d, Mia2, Ms4a1, Ms4a6c, Mt3, Muc13, Muc17, Myh9, Napsa, Nav2, Ndfip1, Ndufb5, Ndufs2, Nomo1, Nrp1, Pdcd4, Peg3, Pla2g1b,
Plbd1, Plk3, Pnliprp1, Pnliprp2, Ppy, Prkacb, Prlr, Prnp, Prss2, Prss3b, Rac2, Rack1, Reg1, Reg3a, Reg3b, Reg3g, Retreg1, Rflnb, Rgs2, Rnase1, Rnf11, Rpl10, Rpl10a, Rpl18, Rpl21,
Rpl22l1, Rpl23a, Rpl28, Rpl34, Rpl37, Rpl37a, Rpl41, Rpl5, Rpl7, Rplp0, Rps10, Rps11, Rps15a, Rps16-ps2, Rps17, Rps18-ps6, Rps23, Rps24, Rps26, Rps27a, Rps27rt, Rps28, Rps3, Rps3a1, Rps4x,
Rps5, Rps6, Rps7, Scg2, Sh3bgrl, Slc2a2, Slpi, Smarca2, Smc4, Snrpe, Sprr1b, Sprr2e, Sptssa, St8sia4, Stom, Sun2, Sycn, Sypl1, Sytl4, Tent5c, Tff2, Tff3, Tmed3, Tmed7, Tmsb4x,
Tomm7, Tpt1, Trav9d-3, Try5, Tsc22d1, Tspan7, Ttr, Ugdh, Ugt1a10, Uqcrq, Ywhaq, Zc3h3, Zfp36l2, Zfr, Zg16, Zranb2

Study: GSE2254
